Organism: Homo sapiens
Source: CM4AI KOLF21J CRISPRi Gene Perturbation Atlas, Harmonizome

Up-regulated genes (266):
SKOR2, PRB2, IL21R, HEATR9, TRPV3, MYH7B, DLX3, SMPD1, SHISA7, ELAVL2, RBBP7, PARD6G, RRAD, CYP2C19, ACOT1, C9orf152, ZBTB47, OVCH1, LRRC10B, DUSP15, CASQ2, DACT1, GPR180, ZNF385C, DACT3,
PXYLP1, TPSD1, TMEM204, DTWD1, C1orf105, C17orf113, DYNAP, NHLH1, RPL26, CAPN14, ARHGAP25, FBXO22, CTXND1, MOGAT3, BHLHE41, PSD2, PECAM1, CPO, ZEB2, KLHDC1, ELF4, SLC5A1, PIWIL1, DKK1, RAB26,
CENPO, MARCOL, RNF207, LST1, STAM, NCAM2, CYP2E1, TLDC2, ATP6V0E2, IGLL1, NPFFR2, ECH1, SIX3, DDX4, SFXN3, MAP6, AGO1, SIGLEC9, SYNGR3, OR52H1, UPK3BL2, H2BC10, ASGR2, CHST11, IL17RB,
ZNF804A, MBD3, COL7A1, PSME3, ZCCHC12, ATP6V1G1, CIMAP1B, ELOVL3, SLC38A8, TUBA1C, NT5DC4, KLK7, PTGDS, TFPI2, NXNL1, MAPK15, GOLGA8J, MS4A4A, CHD5, HECA, BMP6, GNG11, TMPRSS6, TBX15, GAB3,
GABRA6, NCAPG2, IRF7, ZNF718, RAB11FIP5, TVP23C, ONECUT1, OTOL1, ZYG11A, PAPOLB, NEU4, NAA11, OLIG3, IL4I1, TEKT1, LRRC4, ABCB1, AXDND1, GLYCTK, RNASE6, OR5H6, CLEC6A, KRCC1, BPNT1, USP26,
RASL11A, EPHB3, FLRT3, CLCNKB, ALPK2, SPCS2, TNFSF15, IL1R1, P4HB, EPO, CARNS1, MTMR2, ARL9, EPC1, ZNF449, BSX, ADPRHL1, DHX36, GLOD4, ACKR3, SLC17A5, UNC93A, CLDN9, UMAD1, SLC6A20,
EPHA10, HSD17B10, MBOAT4, CLDN14, ZNF835, RSPH6A, RAB3GAP2, KLK4, LRRC73, CAPN11, HBZ, ERVW-1, PDZD11, ZCCHC18, CX3CL1, NDRG1, FAM120C, EPN3, ERICH6B, FOLR3, FCRLB, FAM161B, HAPSTR2, CLNK, ART3,
CRH, SYCP1, NUSAP1, FAM114A2, GPR132, SLC5A2, CCR6, ZNF709, CCL27, CRLF2, ENTPD8, SAG, PARP10, PROB1, OR2AG1, SLC6A4, PLAA, LY96, GJA9, CHM, CHRNA9, ZNF843, IL11, BGN, MORN2,
ADD2, OR10A2, SHROOM3, CPZ, HHIPL1, ENPP6, TEX13D, CCDC183, EFCAB3, ANKRD63, DRP2, IL18, POTEJ, TRAPPC12, YEATS2, GREP1, IL5RA, TIAM1, RPA4, DGAT1, ZNF366, BTN3A3, DDX50, C7orf57, UNC13A,
MAGEB3, AANAT, SCNN1G, RIMBP2, COPS7A, RNF39, PKN1, RIPK3, PRSS53, NR4A3, INSL3, CAMK1G, RGS8, RTBDN, ENTREP1, UTS2, MED6, SLCO1C1, PAX7, AP1S3, HBA2, SGIP1, C7orf25, PABPC4L, RBMS2,
GSG1L, SLC25A3, DHH, TBC1D3L, MUCL3, PCDH8, GJA4, TANK, PDS5A, LRRC31, SLITRK1, STRADA, SH2D7, SCGN, LAMTOR1, GPAT3

Silenced gene: TLN1
